Organism: Homo sapiens
Source: Enrichr library Diabetes Perturbations GEO 2022
Set type: genes differentially expressed in disease samples or models against controls
Resource: https://appyters.maayanlab.cloud/#/Gene_Expression_T2D_Signatures

Down-regulated or lower (126):
AADAC, ABCC9, ADH7, AK7, ALDOB, ANKRD62, APOA2, AQP6, ARMC10, ATAD2, ATRNL1, B3GNT6, BRDT, CALB1, CCDC54, CCL3, CCT6B, CD24, CD80, CFAP61, CFHR1, CHST7, CNTNAP5, CRIPTO3, CTHRC1,
CXCL9, CYP3A7-CYP3A51P, DAW1, DDX3Y, EBPL, ETV4, FAM133A, FKBP5, FOSB, GALNT5, GCSAM, GJB7, GNRHR, GRM8, HBA1, HBA2, HBB, HLA-DRB5, HOXA6, IFNG, IFNK, IL22, IL26, ITLN1, KCNA4,
KCNH7, KRT7, LAMC3, LIN7A, LRRC52, LZTFL1, MBNL3, METTL25, MTFR2, MUC16, MXRA5, MYT1L, NDST3, NECTIN4, NPIPB9, NRG1, NXPE1, OCLN, OR14A2, OR2AE1, OR5P2, PDC, PDK4, PIWIL1, PLA2G7,
POSTN, POTEF, POTEI, POTEJ, PPAN-P2RY11, PSG5, PTGS2, PTX3, RAD51AP2, RASD1, RGS1, RHOXF2B, ROS1, RPS4Y1, SALL3, SERINC4, SERPINB2, SLC16A9, SLC26A7, SLC35G1, SLC5A12, SLC7A9, SLC9A7, SLCO1C1, SLFN14,
SMIM18, SNAP25, SPAM1, SPINK1, SV2A, TAS2R10, TEDDM1, TMEM100, TMEM71, TMIGD2, TMPRSS11A, TMPRSS11D, TNFRSF13C, TRIM31, UPK1B, USP53, USP9Y, UTY, XAGE5, YY2, ZFY, ZNF157, ZNF189, ZNF300, ZNF81,
ZP2

Set: GSE138252 AtrialFib Hs LeftAtrium
Study: GSE138252
